Organism: Homo sapiens
Source: Harmonizome dataset Carcinogenome Chemical Perturbation Carcinogenicity Signatures
Set type: small molecule perturbation
Association: gene-small molecule perturbation associations by differential expression of gene following small molecule perturbation
Measurement: gene expression by L1000 assay

Increased expression (1000):
GHR VAT1 RELB LRP10 FHL2 GRN FOXO4 CXCL2 MYC ST6GALNAC2 POLD4 TNIP1 NPDC1 SQSTM1 ADRB2 CEBPD SYNE2 PROS1 MMAB IL1B TRIB1 SQOR CALCOCO1 UBE2L6 GFOD1
CREG1 ADO PDLIM1 CDIPT MVP NOP53 PCBP3 STBD1 TXNRD1 INPP4B CCDC92 OPTN BLCAP ITPKC EGR1 SNX6 ECH1 IRS1 IGBP1 EFNA1 LAMC2 KLHL21 LIMS2 COL17A1 ANXA4
SPATA2L MGLL TMEM40 NRBF2 CHIC2 ITGB4 PIGV SDCBP FBXW4 KCTD5 NOL3 ETHE1 VPS11 VPS9D1 FBLN2 LOC122539214 RHBDF1 MLYCD PINK1 SPATA20 WDR19 AGO4 STXBP1 CTSL DOCK1
C1RL FAT1 PARVA VPS13B CTSF TMEM59 CASP2 SLC67A1 RNF125 RBM4B TSGA10 EIF4A2 AHNAK2 POGLUT1 VPS51 MXRA5 ARL4D ZNF548 PSME1 RRAS FYN CDK7 C1R AVEN EHD1
IL1A P4HA2 KRT3 EIF3L GAA DNAJB2 PYCARD PDGFA LAX1 SVEP1 MUC13 CEMIP2 IRF6 CYTH1 RAB40B MICAL1 ROM1 TMEM43 THBS3 SLC35A1 POLI AVPI1 ADAMTS1 ATF4 DIAPH2
MYO9A FAXDC2 CTDSP1 SPSB3 MARK4 MNT SIAH1 THSD1 SYF2 OTOR NRIP1 GAS6 FKBP9 NPC1 PANX1 AMOTL2 PSMB8 LAMB3 AHNAK BAMBI NCK1 DDX42 R3HDM4 GOLGB1 HS1BP3
PTHLH DKK3 SETBP1 MGAT4B RAB5B FABP3 CBARP ARID5A SH3BP4 RNF103 LPIN1 PERP APOD ZNF286A ATP9A PAMR1 SLC16A2 TCFL5 GM2A SH3BP5 FRYL KLF10 GALT ZMIZ1 STT3A
IL7 CDC16 FAM50A HSD17B1 EML3 AOPEP SNCA ADAMTS9 ADGRG6 SPG7 DDR1 ANXA8L1 SFRP5 MAFF RPS25 MEGF8 DYNC2I1 DSG2 CAMLG DENND2D RRAGC FAM8A1 DCAF4 TMCC2 BCORL1
FOSB HSF2BP GABARAPL1 SFXN3 BDKRB2 ADIRF RALGDS CCS ZBED2 SLC75A1 GOLGA8N TNFSF14 TUFT1 ELMO3 MATK CATSPERH EMP1 INSIG2 SAA2 IDUA RNLS ZMYM5 MICALL2 UBXN1 CIRSR
MST1R NDRG1 HGSNAT PGLS PTPRS KEAP1 ACKR1 KBTBD2 BAG1 HMBOX1 TBX4 WDTC1 IL6R ZNF586 DAPP1 PLLP GDPD5 YPEL5 VPS35 SYNGAP1 DENND2A SNAI2 SPINT2 SNED1 NT5E
SPG11 SEPTIN4 GADD45B SCPEP1 INPP1 MSI1 SCRN3 PLA2R1 KMT5B KCNJ10 TIPARP BAD OR10H1 NXPE3 RNF19A OR7A17 SLITRK2 IFI6 KIAA0040 ZNF224 ASAH1 SPSB1 BIK GCC1 COMP
PXDC1 RAPGEF6 TRIOBP UST EFNB2 ABCG1 GNAI1 HUNK MBTD1 LUZP1 FOSL1 BEST1 MAF RABGEF1 MYH9 RABAC1 DCUN1D2 ZC3H12A TTBK2 TERF2IP AGPAT4 AGR2 KCNK10 PHKG2 ERBB2
CCL14 JHY PGAP3 HDAC4 VGLL4 ABCA6 BNC1 MPST TGFBR3 NMNAT2 TNS4 PABPC3 CYP1A1 SLC44A1 ZBTB3 PER2 SLC30A1 JAG1 CHRFAM7A MAN2B1 PRKAG2 CAVIN3 ANXA11 RETN EIF4EBP3
TMEM140 KIAA0930 TAPBP TRIM23 PRKRIP1 S100A14 ZFTA SPINT1 FASLG TMEM212 NRIP2 CLSTN3 HEXA MANBA CCL20 MINDY1 DHRS7 GPR137B RRAGB LRRC32 IST1 MMRN2 APOL2 ITPR2 C1S
PTPN6 PNPLA3 P2RX1 ARSD IRF7 SLC35F6 COL21A1 HECTD3 APCS ARHGEF5 GEMIN8 CEP104 CEPT1 IQSEC3 AOX1 STON1-GTF2A1L TACC2 ERMAP DES GRHPR CRYGB ST8SIA1 EZH1 HEBP1 FILIP1L
ELOVL4 TRIM8 MYLK RETREG2 STX4 SEC14L2 ZNF227 CNRIP1 SLC27A3 ST3GAL1 SSH3 CCT6B HSD17B14 HMGCR TGFB1I1 SSTR5 SHC2 ORAI3 PYHIN1 PTK6 HSD17B3 NGB MFAP5 GNLY OSBPL2
DUSP4 LTC4S SCT GPATCH2L CTF1 TPPP3 IGF1R PLCD1 EGR3 CD63 PTPRE P2RX3 PIK3C2B KRT6B DENND5B SDK2 TPRA1 CTSA PLD2 EHD3 VPS8 NFKBIA MKRN1 LCAT CREB5
TNXB HMGCL DNAI4 SH2D3A NBR1 STAP2 SPAG4 PPP1R13L HSD17B2 WDR33 SMAD3 CNPY4 MMRN1 PPP2R5B PDCD4 MARCHF2 MDM4 PLK3 GSDMB DIXDC1 DGKA ARL17B DCAF8 LOC127933115 EPN2
SMPD3 EIF2S3 PTPN12 ZNF358 MEGF6 PALLD PTK2 TLE6 GALNS CYP2C19 MMP25 KLHL24 AMIGO2 GDF7 S1PR2 WRNIP1 DECR1 PCDH1 DNAJC6 DHX32 COPG1 KRT6A PTP4A3 MUC1 MPG
ZBTB22 H2BC6 IFITM1 CEMP1 SPIN2B CALCOCO2 ADAMTS5 TRIM29 CAPN1 MAT2A NKG7 PGK2 CLDN1 OSBPL9 SEPHS2 MOCS1 POGK TMOD2 BTG1 LETMD1 CAV1 ART4 MEAK7 ZNF155 GPR17
CASZ1 RLIM GRB7 NADSYN1 ATMIN PCDHA10 EP300 CLDND1 CATSPERB IRX4 LITAF ZNF112 CSNK1G1 ARHGEF10 CTSK GBP2 LPGAT1 GPR161 SOD3 PYGB CLCA2 TMC5 POC1B-GALNT4 PDZK1IP1 DCAKD
WIPI1 CFB KLF5 FBN2 SAMD14 TRPV4 CACFD1 SLC12A2 MYH11 TXNRD3 TTPA DMPK RING1 FAM131B DCAF13 FOLH1 ACTR8 ULBP2 DHRS12 CLEC4M PRKACG PBLD ADAM17 KIR3DL2 PIWIL1
CD7 INSL6 LMBR1 CCDC57 CARS2 SLK MAP4 WDR11 GNL1 TCF15 LAMA5 AMFR LOC124904942 INHBA TEX2 KRT31 FGF9 YBX1 STK4 AAMDC ZNF12 OLFM4 RAB9A ZNF221 TCTN1
TNNT2 CD82 KLF7 MROH9 PLCG2 RND3 NFE2L1 PARP4 BCL2L1 CCN5 UBE2Q1 TCP11 NEK1 RASL11B ZNRF2 JUP SH3TC2 TPPP C2CD2 LAMP2 PIWIL2 DMTN THBD IP6K2 TRAF5
VPS41 TIMP2 FSTL3 ZNF345 WDR91 SLC26A1 TIMM17B EFEMP2 ABCA5 SLCO3A1 CDKN2B ITGB5 PTK2B BEAN1 DELE1 PWWP3A OLFML2A NPIPB4 FOLR3 KLF4 ZNF197 SERTAD3 ABL2 MYCT1 TGFA
SSPN SIRT2 SEMA3C AOC3 TP53AIP1 QARS1 TPST2 LLGL2 CCL16 GPR87 AP3S1 ASIC1 PLEKHF1 POF1B VAX2 CNKSR3 MYO1B OFD1 ZNF536 MFGE8 DYNC1LI2 ADRA2C LAD1 CDKN1C TSG101
SPRYD7 ANKS1A ULK2 PCGF3 FAM222B DOCK9 GABARAPL2 NAGLU RETREG1 BTN3A3 AKR1C1 ANKZF1 GPX4 MID2 RIOK3 RAP1GAP SIK2 REM1 HDAC5 TXNIP ARHGEF10L KDM6B IRF1 MYO1D F11R
APOBEC3F KIF13A NUDT13 EEF2 GRAMD4 AKR1A1 SEPTIN5 ZBTB44 ZNF385D TEX13A AMPD3 ZXDA SDC4 TINF2 ADGRF1 SMIM29 TRIM16 DUSP6 TES MAP1LC3C KLHDC2 HLA-E ZFYVE26 DYNC1I1 GALR1
MOGAT3 TGFBR2 EFNB1 ZSWIM8 RALB OR3A2 USP53 ASB1 CD9 ELAVL3 LOXL1 ITGB6 COL18A1 SEMA5A AGER SH2D2A SCN11A HERC6 SERPINB6 TMEM115 NEU2 NOTCH2NLB RAB38 WDR13 OSGIN2
ITM2B TM9SF3 PI3 CYB5R3 MUS81 MYO5A CLDN5 SPAG9 PRH1-TAS2R14 CDH15 EPS8L3 HECTD4 APBB1 UBQLN3 GBX2 MINDY2 ST6GAL1 OGT TMEM50A FAU ZNF222 ERAP1 NPIPB5 CCPG1 DENND4A
SKIC3 ARPIN-AP3S2 KDM5B LDAF1 DNAJC4 ADAM2 MCC ATG2B ZNF529 ARSL CYTH2 DPP8 LRCH3 MYO18A CCNG2 SPAG8 ZNF646 DGKE RHD DCAF6 AGTR2 SS18L1 ARHGAP24 ASIC4 TMEM87A
TTC17 MED13L POMT1 LYST AP5Z1 DOK7 MAN2A2 ZKSCAN4 MAST4 MSLN SLC31A2 PGAP4 ZMYM2 ATF3 HSD11B1 TMUB2 CSP2 RBM7 TNFRSF6B LRFN4 ESYT1 TOP6BL CSPP1 ZNF235 CAVIN1
MEX3C PTCRA RPS6KA2 NABP1 CLCN7 PLTP FABP2 IGF2R PRKCZ WNK1 KCNQ4 RAMP2 PHF21A TBX1 NOPCHAP1 BTN3A1 STX18 STARD3 TNFRSF14 DRAM1 B3GALT4 CORO1B VWF H2AJ AMN
SMPDL3A SLC25A31 KDSR SKAP1 CARD10 USP47 ZFP36L2 CREBL2 S100A10 MYF5 ZMYM6 GID4 PPL CNOT4 HRH4 ERVMER34-1 STAT2 RNF220 UPK3B SPATA6 CYB5R2 DYNLT3 SHFL BCL10 STK38L
IL18 DALRD3 PLEC DNASE1L1 CEBPE CYLD SAMD9 ZNF667 FAM110D ZBTB1 DDX5 COQ4 MT1M PABPC1 SLC36A1 CTSB ITPR3 PELI2 H2AC25 AKAP4 TBX2 KIFC3 TUT7 EVC CYP1A2
BICDL1 RNF128 EPHB3 UGT2B10 CNPPD1 ABCB9 ANKRA2 TNFRSF1A COLEC10 STX5 SOX30 CYP2W1 ETV7 PLXNB3 RNFT1 TMEM255A STC1 GDAP1L1 SLC6A14 ZNF440 CYB5R1 PORCN ZYX TBC1D22B ST14
TMEM265 GPX2 EDN1 VPS26A TK2 C6orf89 RGL2 ATP2C2 COL9A2 BCAM KIRREL1 OPA3 ATG12 IGFALS PLEKHG3 ZXDB POMT2 SOD2 DDX4 CEBPA FABP4 KRT33A USP9X OGA SYNPO
CNKSR1 CTAGE1 TPM1 ADH1B POU6F1 MYLK3 FUT4 SEC14L4 KDR ADIPOR1 TEP1 MCF2L2 PPARA LTBR ZNF701 SPOCK1 PIGZ ANKRD36C SH3GLB2 USP12 ZNF234 FBXL6 TMEM80 CCR3 COQ8B
MEOX2 TMEM242 SLC12A4 CTSV ICA1 PRKN PHKA2 JAM3 SEMA6D ZNF589 SRRM2 PRRG1 TBX21 TP63 ZNF214 IQCC CDK19 SLC2A1 CDCP1 CRX JAG2 FSTL1 KIF3C IL1R1 VILL
IL23A VEGFC ARAP1 CLIP4 FKRP TMC7 SULT1E1 SMAD2 HBP1 MISP VCL PLA2G4C PTPN14 TPM2 USP29 ZNF136 FNTA CCL27 HEBP2 ATP6V0E1 ALS2CL ZNF654 ZNF514 PIGU LMOD1

Decreased expression (762):
UBE2C, PSRC1, KIF14, CDC20, CDK1, CDC45, PLK1, PCNA, CCNB2, CCNA2, DCK, SUV39H1, POLE2, EZH2, CDCA8, KIF4A, MYBL2, HJURP, NCAPH, AURKA, MAD2L1, KIF20A, BIRC5, CENPA, HAT1,
C1QBP, ASPM, CDKN3, TOP2A, LBR, AURKB, NUSAP1, HMMR, CCNB1, KIF15, DLGAP5, FOXM1, PBK, MCM10, TPX2, PARP2, PCCB, NCAPG2, YKT6, SPDL1, CDC6, DEPDC1, ASF1B, SPC25, VRK1,
MCM3, CENPE, KIF18B, PRC1, CEP55, PIMREG, ZWINT, TROAP, KIF11, OIP5, CYCS, ERCC6L, TTK, NEIL3, EXO1, TK1, CDCA3, BRCA1, SPAG5, GINS1, STMN1, GINS2, SLC35F2, SMC4, NUP85,
CCNF, MIS18A, FEN1, RFC2, TRIP13, PTTG1, RFC4, FANCI, NEK2, ATAD2, MCM5, MKI67, TUBG1, PSMD2, PSMG1, RPA3, POLA2, DTL, GEMIN2, RRM2, BORA, MELK, CD320, CKS1B, TMPO,
TACC3, CENPU, EXOSC9, LRIG1, NDC80, NLRP2B, GTF2A2, DBF4, CENPN, NCAPD2, CENPM, RAD54L, RACGAP1, DSCC1, NUP107, DONSON, DTYMK, RAD51AP1, CENPS-CORT, STIL, KIF18A, KIFC1, UBR7, SKA1, UCHL5,
LMNB1, RFC3, ITGAE, DNA2, PARPBP, WDHD1, AUNIP, DSN1, NUP93, CENPI, LSM5, PUF60, DNTTIP2, POLK, CCNC, MCM7, CDK4, COQ3, RPL39L, GTSE1, TIMM10, CDT1, GOLT1B, RFC5, FBXO5,
UBE2S, CBR3, TUBA1B, ANP32E, HMGB2, MCM6, POLR2K, FIRRM, H2AZ1, RRM1, EXOSC8, ACYP1, GALE, ZNF83, DNMT1, MRPL35, NUP37, TUBA1C, CHAF1A, TXNDC9, CHEK2, CENPX, RNF167, POLR3K, PSMB6,
GEMIN6, CDC7, PSMD14, PPID, SHCBP1, UQCR10, HSPA14, TRMT5, NDC1, MRPL39, LSM3, PSMC3IP, KIF23, PDSS1, PAGR1, TIPIN, NCAPG, HACD3, ASF1A, PARP1, RNASE7, PSMA3, H2AX, ECT2, TP53RK,
CDC25C, MOCS2, ZWILCH, CHAF1B, SELENOT, RMI1, DNAJC9, NUP88, VBP1, ITGB3BP, ISOC1, USP1, HMGN2, TDP1, USP13, TIMELESS, ORC6, NUP205, MRTO4, PRPF4, DHFR, SEC13, BARD1, HSPA8, PLEKHJ1,
NIF3L1, CCT4, USP39, MTFR1, GMPPB, PLK4, RUVBL1, PSMC4, POP5, POLR2I, RPL26L1, ELP5, SRSF3, CENPF, HSPE1, MRPS16, SNRPE, BID, CKS2, KIAA0586, PGAM4, MYCBP, MRPL17, BLM, SLIRP,
CTDNEP1, CDC25A, MRPS7, MRPL12, PCLAF, NDUFA7, NCAPD3, TUBA3E, MLLT11, TEDC2, CISD1, DARS2, PSMC6, GINS3, WRAP53, NDUFB3, KPNA2, PAK1IP1, BUB1, ATAD5, PFAS, SLC35B1, EMC9, UQCRFS1, MRPL58,
MXD3, POP7, AHSA1, CCDC59, E2F8, SNRPB, TMX1, RPP30, RAB33B, GTPBP8, SNRPA1, CETN3, DERL2, NAT10, PXMP4, HMGB1, MSH2, COQ2, SNRPA, MRPL40, ARHGAP11A, SMNDC1, LSM4, LRRC40, KIF20B,
NUDT1, GINS4, SNRPG, PTGES3, DDX46, METTL4, POLR2D, ELAVL1, SNRPC, BUB1B, NUP155, FANCG, MCM4, CEP76, ANAPC10, ARPC1A, HDAC2, ZNF274, BTG3, ECD, NUDT15, CAAP1, DCLRE1B, NEMP1, APOBEC3A_B,
TIMM9, RBM14-RBM4, TOMM6, ENOPH1, PSMD6, SRMS, DIRAS3, MCFD2, PRR15L, SARS2, SNRNP25, CDK2, RTRAF, TUBA3C, CHRNA5, GEMIN4, DDIT4, BRIX1, LSM6, YEATS4, NDUFB6, KNTC1, MLH1, SCML2, LSM2,
PPP2R3C, TUBD1, CKAP2, FOXRED2, SNRPF, DHX29, POLD1, ATP5MC1, EMC6, KCNN1, TUBA1A, SLC25A10, AIMP1, PMCH, NME1, TRAIP, SIVA1, ANAPC15, ENY2, TIMM23, NSD2, TSNAX, NT5DC2, CRLF3, USP18,
PSMD1, UBP1, ERAL1, PYCR3, BOLA1, CSE1L, GPN3, POLA1, ATP5MC3, EIF4E, NUBP2, SDHB, NEK4, MRPL19, DCPH1, LOC102724594, NDUFAF1, CSTF2, RAB27A, POLE3, MED27, PSMB3, OGFOD1, TOE1, PFN2,
PKIA, MNAT1, GRB2, POLR1A, MRPL42, RBL1, PEX3, PSMC1, CENPQ, THAP11, SAP30, DNM1L, SDF2L1, SNRPD3, HIRIP3, EIF4G1, KIF22, SLC4A1AP, ZDHHC6, ABCE1, TSEN2, PSME3, SMPD4, NEMF, MDC1,
FAM216A, TRA2B, RAD54B, BCCIP, TFAM, ZMYM1, PCMT1, ATRIP, TMEM208, COPS4, UFD1, RBM42, XPO1, CCNE1, CUL1, WDR77, NRGN, MBIP, ADISSP, ERH, USP14, KANSL1, PRPF8, HSPD1, NUP43,
HGH1, EMC8, SNRPD2, STARD7, TASOR2, SLC25A11, CD48, COX17, MAK16, CYB561D2, SRP9, CCT7, PSAT1, RECQL4, HLTF, CCNH, ORC3, ERI2, MPHOSPH9, GPN1, RPAP3, MARS1, ENG, SNRPB2, LRRC20,
CCP110, BATF3, SESN1, RGS2, PRMT5, MTHFD1, FASTKD3, SF3B5, CMC2, SEPHS1, CLN6, GLRX2, CASP8AP2, RBM28, AARS1, TCP1, TEX10, LRIG3, USP21, CDC27, MRM3, MCMBP, DEK, YME1L1, DCLRE1A,
NDUFAB1, CYREN, TTI1, PREB, BUD23, LOC128966622, GPR88, MLEC, RAD21, POLR2H, PSMC2, COG7, IPO4, B4GAT1, EIPR1, SEC23B, ADI1, UMPS, CKAP5, MIS12, CHCHD2, UBE2V2, LOC128966597, KIF2C, REXO5,
DPM1, PAXIP1, NOL11, SNRNP40, ABHD10, SNRPN, RANGAP1, TMX2, HNRNPM, NPM3, HIGD1A, TSPYL5, TTC27, ESPL1, OGFRL1, CSTF3, CACYBP, TCOF1, PDSS2, TOPBP1, PPIE, NRSN2, PSMC3, IGSF1, LOC124900388,
SF3B4, ILF2, NSF, MKKS, PNN, SPCS1, E2F1, HMGN1, XRCC6, CBX5, TBC1D10C, MRPL44, TLK2, ABT1, PRPF31, MRPL16, PSIP1, ATG5, RPAP1, ABCD3, DDX23, HSPH1, MYDGF, SEC23A, COX16,
PFDN1, GATB, APOO, ANXA7, HSP90AA1, CWF19L1, HAUS3, NDUFS3, RFWD3, SAE1, SRSF2, NDUFS6, PSMD8, FABP5, CERS1, SNAPC1, CCT2, MCTS1, CPAP, ALG8, TFPT, PAX6, FANCC, FXN, RBX1,
NCLN, WDR12, SMCHD1, TCERG1, KDM1A, EPB41L2, TMEM14A, EEF1E1, CHST10, SRGN, NUP62, TFDP1, DHDDS, PSMA2, CDCA4, EBNA1BP2, THOP1, ARID4B, GPS2, GGH, HNRNPA3, TBP, TACO1, ANAPC1, TMA16,
ERAP2, PCIF1, GPR65, CALM2, PUS7L, GMNN, CRK, MRPS35, CEP43, TRMT2A, TAF5, ARHGAP19, MCUB, MRPL49, LRRC47, MPHOSPH10, CALB2, DGUOK, GGCX, ATP5PF, FAF1, TFB1M, RSRC1, NXT1, ALG6,
MTERF3, PPIH, DDN, NUCKS1, SUZ12, IDI1, DPAGT1, U2AF2, GNPDA1, RPH3A, RNPS1, EIF2S1, MYBL1, MTPAP, HDDC2, NHP2, EIF5, MRPL46, FANCA, CDK20, CLPP, POLR1G, BOP1, THAP10, RPRD1A,
PSME2, TYMS, GNG7, DEF8, ATP5MF, TRIM28, TEX30, STOML2, KHSRP, MRPL3, VPREB3, CDC42BPB, NDUFB2, DAZAP1, SF3B3, ALKBH4, RRP7A, MSTO1, RAD51, SERP1, DDX39A, MYO19, CEBPZ, XRCC5, CBX3,
MARCHF5, U2SURP, HELLS, GAR1, SEC61G, SUB1, MRPS2, SF3A1, RNASEH2A, SFXN1, MAGED4B, NUDC, AP5M1, RGS4, MDH1, ALG3, RUVBL2, SEH1L, SLC25A46, MOB4, DDX19A, TMEM38B, IFI30, SMCO4, AP3M2,
SH3D19, VDAC3, CEP70, COMMD8, SLC31A1, DMAP1, NDUFC1, TCEAL9, PRIM2, GDF15, LSM8, PA2G4, SNRNP27, EEF2KMT, LAS1L, BLTP2, HNRNPA2B1, LACTB2, PSPH, SRRM1, COASY, EXOSC4, RCC1, NME6, CENPC,
ECI2, CDK5RAP1, SHQ1, MICB, RAN, ATP5MJ, HSPBP1, GCFC2, THAP7, CEP192, NDUFS1, NOC3L

Gene list: CRCGN015_MCF10A.WT.HP_24H:K10
wortmannin 10.0 um perturbation at 24 h in MCF10A.WT.HP (Carcinogenome)
